# IKBKB OE MOUSE GSE17511 SAMPLE 1181

Organism: Mus musculus
Source: KEA3, kinase perturbations GEO library
Content: genes that change after a single kinase is perturbed (GEO study)

Genes (299):
Lypd6b, Foxq1, Gsdma, Tmprss11f, Ivl, Dlx1as, 4833428M15Rik, Slc39a8, Atp6v0d2, Sprr1b, Gjb2, Psors1c2, B130021B11Rik, Cyp2s1, Adamts20, Ass1, Prr5l, Cpm, Hoxc13, Smad6, Krt84, 4930438A08Rik, Dapl1, Procr, Krtap8-1,
Slc66a1, Stox1, Stbd1, Mt4, G6pdx, Krtap9-3, Ctns, Sprr2h, AI661453, Steap1, Krtap6-7, Krtap10-4, Krtap19-3, Gm17767, Tagln3, Krtap21-1, Krt86, Krt33a, Krtap9-1, Slc16a7, Tubb3, Tspan6, Ctps1, Tmem62, Ca6,
Tmprss11e, Prss53, Hunk, Sct, Upp1, Cers3, Krtap4-1, Krt35, Krtap4-7, Krtap12-1, Krtap19-1, Cldn4, Pm20d1, Sprr1a, Slc30a1, AU018091, Dusp14, Ccdc68, B3gnt5, Gpx2, D2hgdh, Lap3, Krt26, Krtap5-3, Pitrm1,
Rnf39, Mtcl1, Minpp1, Krt81, Map3k6, Selenbp1, Krtap11-1, Cybrd1, Krtap6-2, Srms, Gja3, Gpr37, LOC100040601, Rtkn2, Cyria, Krt71, Pard6b, Hephl1, Ca2, Pcdh8, Krtap15-1, D730001G18RIK, Padi1, Lyg2,
Gcat, Fads3, Krtap19-9b, Krtap9-20, Tdh, Slc6a19, Krtap5-5, Prr9, Krtap19-4, Rab3ip, A030005K14Rik, Lrrc75b, Calhm4, Krtap3-3, Vsig8, Crisp3, Ahsp, Atp12a, Slc9a2, Gm14137, Tchhl1, Krtap6-1, Padi4, Slc5a8, Zfp185,
Paqr3, Krtap28-13, Zdhhc13, Krtap4-2, Fxyd4, Cth, Krt33b, Lpin3, Atp13a4, Snord89, Gpnmb, Krtap16-1, Myzap, BC016579, Bambi, Dusp2, Tent5b, Sptssb, Serinc5, Krtap4-25, Krt25, Crisp1, Cadm4, Kcne1, Krt85,
Dsc2, Tmem238l, Lypd5, Wnk4, Krtap14, Slc40a1, Entpd3, Proser2, Lrat, Krtap17-1, Otub2, Krtap1-5, Bhlha9, Gabrp, Alox8, Cacna2d3, Plk3, Otop2, Gm7544, Cmah, Krt39, Krt82, Samd5, Krtap19-5, Bicdl2,
Tmem229b, Krt18, Dpp4, Anxa9, Krtap6-3, Tgm6, Capn12, Pgm1, Krtap2-4, Pdcd5-ps, St8sia6, Rnf149, Fhod3, Arg1, Hoxb5os, Krtap4-16, Krt34, Gpr143, Rnaset2a, Krtap3-1, Serinc2, Dclk3, A030014E15Rik, Marchf3, Pinlyp,
Atp2c2, Cnfn, Jmy, Gnmt, Capn8, Cldn8, Tm4sf4, Ephb1, Dedd2, A030003K21Rik, Rnf222, Stra6, S100a3, Slc7a8, Foxn1, Krt36, Slc7a11, Dusp5, Piwil2, Uox, Csdc2, Krt32, Oca2, Clu,
Gng4, Slc4a1, Krtap5-2, Cryba4, Kcnk16, 5830408B19Rik, 5430421N21RIK, Pnpla1, Dlx3, Krtap4-13, Tchh, Ctse, Ly6g6d, Sytl2, Krt72, Dlx4, Krtap26-1, Tbc1d30, Crym, Krtap5-1, Krtap13-1, Aldh1a3, Tm4sf1, Slco4c1, Krtap5-4,
Krtap31-1, Rnf182, Krt75, Krtap9-22, Krt28, Krtap4-6, Lrrc15, Tpd52l1, Krt73, Gprc5a, Dach1, Mlana, BC026600, Mab21l4, Krt27, Gprc5d, Plcxd2, Tgm3, Fbp1, Dnase1l2, Slco5a1, Krt31, Adamts16, Paqr8,
Krtap3-2, KRTAP16-6, Ggt1, Krtap13-22, Slc6a13, Gjb6, Stk26, Ace2, Efhd1, Calhm5, Rhpn2, Krtap6-5, Krtap22-2, A030005L19Rik, Slc23a3, Bmp8a, Elf5, Crip3, Kcnk2, Fgf5, Kcnh1, Chac1, Padi3, Pla2g2e, Mir1931,
Il1f10, Krtap7-1
